Organism: Homo sapiens
Source: Harmonizome dataset LINCS L1000 CMAP CRISPR Knockout Consensus Signatures
Set type: gene perturbation
Association: gene-gene associations by differential expression of gene A following perturbation of gene B
Measurement: gene expression by L1000 assay

Increased expression (250):
DHRS2, XIC, LCN2, RHOB, STK10, GCH1, RASGRP1, LYZ, BIRC3, LGALS2, PDZK1IP1, SERPINA1, S100A7, EPCAM, SHTN1, POSTN, LSM5, VCAM1, TCEAL9, HOXC6, BIRC2, PLOD2, TCTA, CTSH, EVI2A,
SH3YL1, NUSAP1, EIF1AX, SELL, KLF2, PLXNC1, PPIC, DKK1, CEP15, S100P, STEAP1, TEX30, FAM13B, CPVL, SPINK1, MYBL1, DYNLT3, MMP9, IL32, ATF3, PLAAT4, CA2, BEX3, CLDN10, PEG3,
BANP, ARMCX6, SOCS1, ICAM2, CKS2, DACT1, PRKACB, ANXA4, UGCG, SNX10, RRM2, ARPP19, PPP2R3C, SPINK2, TIMM9, RPL26L1, MOCS2, CTSK, CGRRF1, PSMF1, COL11A1, TUBB2A, POLE2, SNX3, MAL,
PDZK1, EZR, FNBP1, RIN3, CCNE2, RAB32, CIB1, CHORDC1, UPP1, CALML5, TRIB2, OSBPL8, NAT1, MPC1, PUDP, RGS4, ATOX1, KRT19, CXCL10, ATP6V1E1, SERINC5, CAMK2N1, TRAPPC2L, CMC2, CCR7,
THBS1, ZFAND1, ARL6IP1, MICAL2, IL2RG, CNIH1, LTB, SULT1C2, FGFR2, SAR1B, KMO, RARRES2, GOT1, CCL19, TNFSF4, SMC1A, SLC12A7, OCRL, NKX3-1, KDM6A, NHS, TMEM267, GTPBP8, ASS1, PHTF2,
SNAP23, PLBD1, NFU1, CCL20, H2AC8, TMEM176B, CEMIP, CASP4, ZNF468, SKAP2, ANKRD49, ALCAM, SEC24A, LIMA1, ACP5, PRKAR2B, SC5D, DNAJB6, NSL1, NIBAN1, THBS2, ENOPH1, SPON2, CD52, PLK2,
GALNT3, CFB, FGL2, ITGAM, TARP, SNAP29, MARCKS, TRPV2, S100A10, TMEM45A, EPHA4, CCL8, TRIB3, PRPF40A, ARNT2, IQGAP2, FGR, TMEM176A, MYO1C, PPP1R3C, MAP2K5, PI4KA, CCDC59, QPCT, SELPLG,
APOBEC3G, AGA, YAP1, PDCD10, DCPH1, HSPA6, FXYD2, GUCY1A1, DSP, DDIT3, H2AC25, EAPP, CSTA, CPT1A, PAPSS2, CDKN3, TPST2, GNAQ, ACAP2, CTNNAL1, OGDHL, TXNDC9, C1orf115, PFDN4, CTSW,
LCK, GUK1, NUP54, OIP5, GLS, CXCL8, CD3D, OFD1, MAD2L1, BCAS2, KDELR3, CD2, ENC1, SEC23A, ANKRD10, FGFR1, RPS27L, TYROBP, WASHC3, CHMP6, ATP2A3, OSTM1, SRPK2, HOXB7, CCNC,
IFIT5, SMS, ATG3, SERPINI1, MTRR, NNMT, CD48, BST2, LY96, CHN2, UQCRH, SEPTIN6, ATP11B, FAM111A, CCDC92, AP3S1, EGR2, HACD2, CDKN2C, PGAM1, RWDD1, NDUFAF4, BEX4, HOXC10, SLC35F2

Decreased expression (250):
RPS4Y1, EIF1AY, ID1, KDM5D, SFRP1, GNAS, APOD, DDX3Y, TM4SF1, NEBL, PUF60, RTN2, TPM2, COL4A6, KRT15, GPD1L, FHL1, PFKFB3, CSGALNACT1, CXCL5, DACH1, ID3, GPX3, PRTN3, TIMP4,
SCRIB, NETO2, SRPX, PLTP, SIK1, GRIA2, CYC1, ZFP36L2, ACTB, NES, SOX11, CD320, GAS1, HEY1, LCP1, BMP2, SCGB1A1, NFIB, TLE4, CASP2, CYP4B1, SELENBP1, AKR1C2, SETBP1, CEACAM1,
CPM, TNNT1, TCF4, YBX3, BOP1, CREG1, NAV2, CCN2, AQP1, SLC47A1, SLC2A5, CFD, CHGB, FABP4, KHDRBS3, MT1X, TNFRSF1A, TGFBR3, E2F2, ELK3, CRABP1, PLCB4, FNDC3B, HSP90B2P, IMPDH2,
CHRDL1, PTP4A3, RUVBL2, EFNA1, CD9, CPS1, IL33, PDE8B, ATP2A2, CEACAM5, ACADVL, SCGB1D2, AKR1C1, WLS, RIN2, ABCF1, CACNA1D, IFI44L, PABPC4, RAPGEF2, SCGB2A1, CDC20, COL4A5, INHBB, MYH11,
PCOLCE2, SYNM, XPO7, EDN3, CLPX, LDOC1, CLIC5, PFKM, LTBP2, FMO2, NTS, GSTP1, IFRD2, VIM, MN1, EHD3, KRT5, FERMT1, SCPEP1, ID4, RBPJ, HGF, DUSP6, TACC2, SELENOP,
EEF1A2, USP9Y, DSC2, ANOS1, SERPINB5, MX1, PRPF8, WFS1, TRPS1, ZMIZ1, MAN1C1, PRAME, ICMT, NOVA1, PALMD, CEACAM6, ROBO1, AMPD1, WNK1, VPREB1, CTSC, GABRP, JUP, PRKCA, WWTR1,
TACC1, C8orf33, PLEC, EEF1D, EIF2S3, POPDC3, TAF9B, ABCG2, CPSF1, PTN, RCOR1, ACLY, SLC16A4, MKNK2, ASPH, KCNK3, C14orf132, DHRS9, LARP4B, SEMA3A, FOCAD, ANP32A, MLLT11, USP6NL, RERE,
KCNN3, SLC39A4, DLST, SFTPD, TUBA4A, ZBED2, RAI2, SPRY2, DIRAS3, DEPP1, GTF2I, NKX2-1, ABCA1, SCGB2A2, BCHE, BTG1, STX4, LBH, NCAM1, OXTR, ADGRA3, TMEM164, ADH1B, BCAT2, GCLC,
CREB3L2, SORBS1, RGCC, YME1L1, CCND2, LMOD1, KDM1A, HSF1, SEC14L1, SLIT2, NRCAM, ZBTB16, HEY2, DDOST, PARD3, HTATSF1, DCHS1, ITGA6, PCDH9, ASCL1, OXA1L, MSRB2, LYVE1, AGTR1, BCKDHA,
IGFBP2, TNC, RGS5, GARS1, FGFBP1, EML1, SERPING1, PCBP2, YTHDF1, PNMA8A, PROCR, BAD, HDAC4, TMPRSS2, CAV1, EPS8L2, VSIG4, TNNC1, DERA, SIRT3, LRP4, CDC123, TPM3, SNTB2, BTG2

Gene set: MGST1
microsomal glutathione S-transferase 1. The MAPEG (Membrane Associated Proteins in Eicosanoid and Glutathione metabolism) family consists of six human proteins, two of which are involved in the production of leukotrienes and prostaglandin E, important mediators of inflammation. Other family members, demonstrating glutathione S-transferase and peroxidase activities, are involved in cellular defense against toxic, carcinogenic, and pharmacologically active electrophilic compounds. This gene encodes a protein that catalyzes the conjugation of glutathione to electrophiles and the reduction of lipid hydroperoxides. This protein is localized to the endoplasmic reticulum and outer mitochondrial membrane where it is thought to protect these membranes from oxidative stress. Several transcript variants, some non-protein coding and some protein coding, have been found for this gene. [provided by RefSeq, May 2012] (NCBI Entrez Gene Database, 4257)
Link: https://ncbi.nlm.nih.gov/gene/4257
